Organism: Homo sapiens
Source: Enrichr library LINCS L1000 Chem Pert
Set type: genes differentially expressed after treatment with a drug or compound
Resource: https://clue.io/

Up-regulated or higher (60):
ABCC6, ACO2, ADM, ADRA2B, ALDH6A1, ALDH9A1, ALDOA, ALDOB, AP1S1, AP1S2, APBA1, APEH, APOBEC3A, ARFIP1, ARID5B, BCAP29, BMAL1, BRCA2, BTBD2, C11orf71, CACNB1, CCDC59, CCNB2, CD6, CLEC1B,
CREBBP, CTSE, CYP1A2, CYP51A1, CYTH1, DENR, EDA, EHD2, EPS15, ESR1, GGCX, GNAT1, HADHB, HS3ST3A1, KIF2C, KLHL21, LGI1, NPBWR2, NPEPL1, PGM1, PHKB, PKLR, PRCP, REEP4, RETREG2,
RGS5, RPA1, RREB1, SOX11, TIPARP, TRIM13, WIPF2, WNT7A, WSB2, ZNF451

Down-regulated or lower (47):
ADCK2, AKR1B1, ALDH3A2, ALDH7A1, AMACR, ARMH3, ATP6V1C1, BHLHE40, BTBD7, CALU, CARMIL1, CDH6, CDT1, FDFT1, GGCX, GJB3, GPR63, GPRASP3, HAX1, HBB, IMPG1, ITCH, ITGA4, ITGB5, ITGBL1,
KDM4A, KRT4, LHX1, LMX1B, LSM14A, MARS1, MDN1, NOX4, NPM1, NPR2, NTRK2, PCBD1, RAC2, RFC5, SULT1E1, TAF7L, TAPBPL, TFAP2A, XBP1, ZKSCAN5, ZNF783, ZNHIT2

Set: CPC020 HCC515 6H-fluocinolone acetonide-10.0
